Determine Changes Hmces Knockout GSE121515 1
Homo sapiens, Enrichr library RNAseq Automatic GEO Signatures Human

Study: GSE121515
Set type: genes differentially expressed between conditions of a GEO RNA-seq study

Up-regulated or higher (250):
ARL14, LTB, BTBD19, IL23A, SCN3B, SACK1H, SMPDL3B, HDAC9, FERMT1, CYFIP2, RPS4XP5, PTPRB, UBE2QL1, EGFL7, HTR2A, RP11-5A19.5, RCAN2, TMEM212, RBMS3, TMCO4, KRTAP2-3, HEPHL1, B4GALNT3, IVL, DCLK1,
SLC5A12, CNGB1, GPR87, RP11-96O20.4, TPP1, IGFN1, ARHGEF16, DDB2, EDA2R, RP11-434D2.9, TMEM150A, PMEPA1, HNRNPA1P66, ACTBL2, CTAGE8, NEFL, CDK18, EPCAM, ANKRD2, CDC42BPG, PLEKHH1, TMEM256-PLSCR3, PATJ, VEPH1, CAMSAP3,
AREG, SLC12A4, SEL1L3, KCTD13, VAT1L, RSPO4, SPAG1, TECRP1, WIPF3, LINC01347, TGFA, CXCL16, GMPR, TSPAN11, COL13A1, HYDIN2, LRRN4, KBTBD11-OT1, FA2H, GULP1, DEFT1P, PGM5, NINJ1, MYO1E, CES1P2,
HAP1, SCN4B, ADCY8, TCIM, KCNQ3, IGFBP7, CDA, CR2, INAVA, CAPN6, CCDC85A, IMPDH1P10, LTBP2, INHBA, VAMP8, LSR, C11orf52, FAS, NPAS4, THRB, FUCA1, PVRIG2P, ADD2, MR1, PRICKLE3,
RP11-108O10.8, CIDEB, COL17A1, NAV2, SAMD12, ALOX5, ACTA2, SLC7A8, SYNPO2L, MAL2, TP53INP1, FBXL13, KCNA1, DBNDD1, PRRG2, PARM1, MAST4, BX842568.2, CNGA1, GTF2IP13, RP11-141C7.5, NUS1P1, KIFC2, TRIM22, MOXD1,
MAT1A, TFEC, BACE1, MAPK4, FRAS1, SOD1P3, LRRC38, MAB21L4, DNAI3, SSX1, LCAT, DPY19L2P1, CNTNAP4, ELMO1, PSG8, IRX6, HRNR, ID4, ACHE, BHLHA15, RP11-536P16.5, EPPK1, ACER2, GAB2, NR4A1,
CLCNKA, NOTCH1, TNFRSF14, CSF1R, PHKA1P1, SERINC2, RASGRF1, LRP10, SAMD10, CDKN1A, GOLGA2P5, CARD11, AL135791.1, RUSF1, GPR75, CATSPER1, DAPK1, BTG2, KDR, ANOS1, ALOXE3, SLFN5, DOCK8, APOBEC3C, CTAGE3P,
PSD4, CFAP58, TENM4, RP11-134E15.2, SCN2A, FAAH2, ARHGAP30, VNN3P, CT47A12, LAMA5, EPS8L2, F5, RIC3, ANXA4, GTF2IP12, ITGB4, SHANK3, GAPDHP29, INPP5D, SHISA4, XK, MEF2C, RP11-611O2.3, EPAS1, RP11-529K1.3,
PSTPIP2, CSMD3, NID2, MROH1, CCDC69, MDM2, EPS8L1, AC002398.9, KLHDC7A, FLG, FAM157A, PTCHD4, MDFI, PARVG, NKD1, RELB, GASK1B, SACK1B, DUSP1, CDS1, ZMAT3, CST6, TINAGL1, GDF1, MAP7,
MFSD6, SLC27A2, CADM1, CTF1, CDH4, NEXN, BEX4, PLK3, PIK3R6, CCKBR, ID3, TJP2, RPL18AP3, PHLDA2, RRM2B, DOK7, PSG7, SHISA9, SPMIP9, WFDC2, TMEM8B, NECTIN4, CLDN1, ANO9, AC254952.1

Down-regulated or lower (250):
A2M, ABHD17AP6, AC011043.1, AC011330.5, AC068137.13, AC083899.3, AC097374.2, AC108938.5, AC115617.2, AC255361.1, ADM2, AF111168.1, AHNAK2, AKNAD1, ALG12, ANKRD37, ANKS3, AP000769.1, ARG2, ARL16, ARRDC3, ARSL, ASS1, ATPSCKMT, BASP1,
BCAS2, BCAT1, BCR, BHLHE41, BP-2171C21.2, BP-2189O9.2, C17orf58, C18orf63, C1orf216, C4B_2, C6orf15, C8orf44-SGK3, CABP4, CABP7, CACNA1H, CCDC144NL, CCDC47, CCDC7, CCN4, CDCA7, CGB3, CHKB-CPT1B, CMB9-22P13.1, COL1A1, COL5A2,
COL5A3, CPED1, CTAG2, CTD-2550O8.5, CX3CL1, DDR2, DEF6, DHRS13, DMBX1, DNAJC9, DYNLT2B, EEIG2, EMP1, ENY2, FAM171A2, FBXW10, FOXD4L3, FOXS1, FRG1DP, FRG2B, FUZ, GAGE12C, GAGE12D, GATA2, GCSHP5,
GJA1, GLMP, GLS, GMNC, GNAI3, GOLT1B, GPCPD1, GPR55, GRAMD2A, GRB10, H2BC19P, HAPLN1, HAPLN4, HKDC1, HLA-DPB1, HMCES, HMGB2, HNRNPA1L3, HS3ST6, HSD17B8, HSPB2, HSPE1, IGHVII-44-2, IL2RB, INO80B-WBP1,
ISY1, JADE1, KANK4, KCNJ2, KCNJ3, KLHDC8B, KLK7, LCN15, LRRC17, LUC7L, LUC7L3, MAGEA2, MAGEA3, MAMDC2, MAPK12, MCM6, MEIKIN, MEP1B, MLC1, MLXIPL, MOV10L1, MRPL27, MRPL47, MRPL48, MRPS35,
NCALD, NCOR1P2, NES, NF1P11, NF1P9, NLRP2, NPM1, NPY4R2, NR2F1, NTF6B, OR2H2, OR4N3P, PAK1IP1, PALM3, PALMD, PCLAF, PCMT1, PCOLCE, PDGFRA, PDGFRB, PGRMC2, PHGDH, PHYHD1, PIM3, PIR,
POFUT4, POU5F2, PPIL6, PPP1R3B, PPP6R2, PRND, PRTFDC1, PSMA5, PSMA6, PTGIS, RADIL, RAP1A, RASGRP2, RBM14-RBM4, RGPD5, RHBDL3, RHOU, RMI2, RNF130, RNF224, RP11-1217F2.22, RP11-1264N5.1, RP11-1281K21.3, RP11-177B4.1, RP11-235E17.5,
RP11-301M17.1, RP11-345J4.5, RP11-38C17.1, RP11-38J22.2, RP11-496I2.5, RP11-570J4.2, RP11-673C5.1, RP11-67H24.1, RP13-395E19.2, RP9P, RPL21, RPL22L1, RPL36A-HNRNPH2, RPL38, RPS24P6, RPS3AP26, RSAD1, RTBDN, RTP3, S100A2, S100A4, SBSN, SCX, SEC61G, SELENBP1,
SELENOH, SERPINA3, SERPINF1, SIGIRR, SLC16A3, SLC36A2, SLC39A7, SLC44A2, SNRNP25, SOD3, SORD2P, SOX18, SPANXB1, SPATA31C2, SPCS2, SRSF7, STUB1, TAFA5, TBC1D23, TBCA, TBX10, TENT5B, TESC, TEX21P, TIGD7,
TMEM186, TMEM240, TPTE2P5, TRABD, TSPAN2, TUBA3E, TUBA4A, TUBGCP6, UBBP4, UNG, URAHP, VAMP5, VIM, WDR46, WDR77, XXBAC-BPG246D15.9, ZEB1, ZMYND19, ZNF283, ZNF30, ZNF385D, ZNF430, ZNF542P, ZNF816-ZNF321P, ZNF878
